Bronchoalveolar Lavage M1 Radical GSE79544 1
Homo sapiens, Enrichr library RNAseq Automatic GEO Signatures Human

Study: GSE79544
Set type: genes differentially expressed between conditions of a GEO RNA-seq study

Up-regulated or higher (250):
RIMS4 NMNAT1P5 MTSS1 ZFP64P1 EDN2 FOXO1B RP1-273G13.1 CORO2B PHB1P16 PCMTD1P2 GUCA1C TRIM45 CLIC5 VN1R21P KRTAP9-6 RP11-177N22.2 LEUTX NIM1K RP11-69L16.5 LRRC36 KCNK18 KRT18P50 RPL7L1P3 CLC ATAD3C
RP11-515E23.1 ATG9B ZNF402P RP1-95L4.4 IRX1P1 TNIP3 MYL12BP2 RPGRIP1L RASAL1 ACOXL OLA1P2 PTPRN2 FZD10 CSPG4P11 CRHR2 MPL CRYGS GLYATL1P1 HSP90AB7P ZNF778 ZNF660 AC010731.6 SH2D7 ABCB8 ADRA1A
ITGBL1 KRTAP5-8 KRT75 CCNI2 ACSM4 SLC25A2 CTB-47B8.4 OR7E33P ENPP5 KLRG1 ADAMTS14 AL645728.1 OR5BK1P RP11-140C5.3 HOATZ RP11-111H13.1 CCR8 GPR79P AC104389.31 AC009245.3 BTN1A1 ARPC3P1 ADGRG1 OR7E8P KRTAP10-6
PPP1R36 FRG1DP THAP12P4 OR2A15P UBE2L5 OR52I2 H2BC8 IGSF5 RP11-809N15.3 CYP51A1P3 KAT7 RP11-551L14.8 CTB-50L17.14 RBMX2P1 PMCHL2 SKAP1 PLXDC1 HSPD1P11 GTF3AP1 SARM1 TRIM10 OR5B21 RP11-386B1.1 SFTPB AL360294.1
C16orf89 KICS2 TTC39A AC003989.4 TACC1P1 OR8I2 SLC51A EVX1 OR6K1P SNAPC1 MPHOSPH9 PAK4 PLCE1 CES4A NEURL1B RP11-651J20.1 NOTCH3 TINCR BANK1 MYL12BP1 VN1R67P UBE2CP1 ABC7-42404400C24.1 RP1-47A17.1 SERPINA6
C11orf16 TMEM150C GPR15LG KIF18B DDX11L1 UBXN10 SLC7A2 PHKG1P1 RP11-301G19.2 SGCE RPL7AP57 SRP54-AS1 TLR9 KANK2 CRYBA4 ASCL4 RP11-1315F8.2 GRM8 KIF20A STRCP1 DUSP29 CHST15 PPIAP21 RP11-524C21.1 SETP11
TRIM80P ACKR1 CYP3A5 PPBP KLLN PIH1D2 PPP1R14D AOC4P LRRC56 MTHFD2P1 RPSAP48 RGS17 SIRT4 RP11-815N9.2 VN1R11P FLJ42102 PRR5-ARHGAP8 FAM180B RPL3P9 KRT8P35 HJURP RPL29P11 CDCA8 NLRP6 RDH5
QRSL1P3 RP11-451O13.1 TDRD12 SOX11 WNT6 RP11-211A18.2 ALG1L3P OR2L1P SERPINB3 BNIP3P4 CLDN17 ADH5P4 ISG20 VGLL3 ANXA2P1 PAQR7 RPL7P29 LRGUK CEACAM6 USP13 ABCA3 RPL10AP3 AL133247.3 F5 DPPA4
RP11-1J11.1 IGFBP3 NUDT19P4 C10orf143 RP1L1 BFSP1 ZNF813 HRK SNX29P2 SLC13A4 RUFY4 CTC-339O9.2 RP11-26C10.1 FUT1 LMOD3 RP11-324J13.1 NYAP1 SIGLEC8 RP11-382D8.5 CARM1LP PI3 ZNF843 OR4E2 RP11-217O12.1 CALCR
MOBP CCDC28B RHOQP3 MTCYBP28 ZNF90P3 CST9 RP11-367O10.1 SSR4P1 HASPIN VN2R10P TAS2R9 PSMD7P1 CTC-360J11.4 ANTXR2 CICP18 RP3-422G23.4 HMGB1P25 PSG6 SCNN1D RP3-521E19.3 RP3-461F17.2 HSFY2 C1GALT1C1L GRTP1 CTD-2244C20.1

Down-regulated or lower (250):
ANGPT4, N4BP2, SMG1P3, OR2C3, RPS3P2, KIAA0753, SP8, ABC14-864958H18.2, SYT4, IFNLR1, NDN, CLEC6A, ZXDB, SYTL1, TMEM69, SH3PXD2A, MLLT11, CEACAM4, KLHL24, TMEM191C, CD274, HERC2P9, GAPDHP65, PIGA, ZNF30,
CA5BP1, NPIPB15, TAF1, MAP1LC3C, RAB3GAP2, RP11-25C15.1, LPP, IPMK, KCNJ5-AS1, MTND2P28, SDCBPP3, AMELX, ARAP2, HAGHL, DENND1B, MTND4P31, USP45, LPAR1, MTCO3P22, TRPV4, ZFAND1, NPM1P49, BRCC3, MEMO1, MT-ND3,
SLC25A3P1, LARP1BP1, RP11-419C5.2, COL9A2, SNURF, SSPN, MT-ND1, ANKRD36, MOSPD2, SAXO6, ATRX, METTL9, ALDH5A1, AL121578.5, RP11-384K6.6, PDE8B, METAP1D, SEMA6B, ZNF550, RP11-103C3.2, PIN4, MTMR8, FANCE, MTRNR2L11, CYP1B1,
CYGB, ELP2, PURA, LARP1B, YIPF6, NUPR1, TMEM41B, NPIPA5, CSAG1, TRIM22, ZNF616, PEX12, HBBP1, UGCG, ZNF836, TDRD6, ZNF669, NF1, PRKX, VEZT, CLCN4, RLN2, MTRNR2L3, SNAPC3, MLLT3,
MAGEA9B, TDRD9, CD22, SLX4IP, PBX3, CH17-258A22.4, SLC25A40, GSR, GATAD1, KAT6B, RUFY3, MIMS2, AMMECR1, RPS2P6, CHST8, PAQR8, RP11-452N17.1, PDCD1LG2, NFIX, LCOR, NKX6-2, TNS1, MT-ND6, GATM, CYP4V2,
USF3, CEP68, RP11-54P19.1, MGST1, TPM4P1, PTER, EEPD1, RP11-443P15.2, KCNA2, STX17, CEP63, SLC25A30, CES1P1, MARCHF6, SOX15, RP11-120K18.3, YJEFN3, MTMR1, SLC35G2, BCL11A, DNASE2B, LACC1, ZNF770, RCHY1, DNAJC21,
WDR53, ZNF358, STAG3L3, EEF1E1, MTND4P14, EIF2AK2, RP11-402P6.9, NCF1B, RAPGEF6, MT-ND2, IGIP, DCSTAMP, ZDHHC17, OR2A9P, TRGV1, ATM, ZNF256, PLPP6, HCG27, WDR73, CTD-2370N5.3, C11orf21, PCMTD1, AC011043.1, AAK1,
GMDS, EEF1A1P6, ATP11C, DORIP1, SLC47A1, CRIM1, M1AP, CES1, MTCYBP23, TWIST1, RP11-346J10.2, MTX3, MLH3, PADI2, RP11-953B20.2, NPEPPS, KRT8P12, MBNL3, ZMAT3, ZNF862, ATAD2B, NAF1, MTCYBP3, FLT1, SEPTIN3,
LYPLA2P2, PCNX1, PAXBP1, ZNF292, GSG1L, TRIM49C, ZNF326, LTBP3, PAN3, PLEKHA3, GLCCI1, PELI2, EEF1A1P30, CCDC126, SLC35F5, BNIP3P35, RICTOR, PCNX2, MTCO3P13, CD1E, DLEU7, MTCO3P45, LRRC37A, RNF24, SAMD11P1,
CLEC4D, CNOT7P1, GAPT, CD82, MFN1, PDE3B, CNEP1R1, ESPN, FCGR2C, RCN1P2, HSPBAP1, GPC4, ADGRE3, FOXN3, CCDC14, ARHGAP12, WWC3, MTND2P24, SPRY3, DMXL1, KRTAP4-12, SLITRK4, ZNF682, DIS3, MTRNR2L10
